Organism: Mus musculus
Source: Enrichr library RNAseq Automatic GEO Signatures Mouse
Set type: genes differentially expressed between conditions of a GEO RNA-seq study

Up-regulated or higher (250):
Rnd3, Foxq1, Zfand5, Ccdc194, Slc3a2, Pygm, Gsta5, Bax, Serpina9, Rbpjl, Ugdh, Muc17, Csrnp1, Krtap2-22, Tmem236, Sv2a, Tnn, Stk40, Nrip1, Nfil3, Nek6, Xirp1, Mmp13, Fosb, Gm5526,
Gnl3, Spag5, Ccnf, Gm14542, Rbpms, Tmem54, Pvr, Maff, Sars1, Gm6866, Thoc6, H2ac10, Dnaja4, Gm43058, Sqstm1, Pdk4, Bag3, Nab2, 4930523C07Rik, Sprr1a, Fbxw22, Hsp90ab1, Cars1, Msr1, Ddn,
Ppp1r10, Hspd1, Atg2a, Tsc22d2, Mast4, Dynlt4, Sack1d, Eif2ak3, Ier2, Stra6l, Glipr1, Atf3, Csf3, Tmem125, Dusp7, Ptbp1, Abtb2, Nsg2, Slc5a5, Nop56, Elovl3, Tnfaip6, Jund, Chka, F13a1,
Map7d1, Gm9239, Lamb1, Vgf, Phlda1, Csf2ra, Hfm1, Smad7, Psat1, Brd2, Snai1, Nars1, Fermt3, Crem, Srxn1, Efr3b, Mapkapk2, Mdm2, Dnajb9, H2-Oa, Tent5c, Txnrd1, Pgd, Tuba1b, Rcc2,
Gm10382, Gsta1, Ly96, Trpv2, Trim69, Cyb5r1, Tnfrsf12a, Ankrd68, Gm8801, Gas2l3, Pwwp3b, Trim59, Ifrd1, Cxadr, Cdk5r1, Med13, Milr1, Srrm4, H2-Pa, Gclc, Syf2, Wdr95, Spata31g1, H2bc23, Rnf222,
Zbtb21, Osgin1, Ier5, Acot2, Fscn2, Hspa1b, Sirt1, Gars1, Reps1, Gm7008, Ubqln1, Mrnip, Hsp90aa1, Rhou, Snu13, Mtfr2, Hspe1, Yars1, Pecam1, Midn, Pmm1, Slc8a2, Hspb1, Gm28453, Ppp1r15a,
Eid3, Prune1, Frzb, Cd68, Gm5591, Jun, Mpped1, D16Ertd472e, Aspm, Il10rb, Pomc, Baz2b, Ccdc81, Trim47, Neto2, Tspyl2, Mustn1, Garin4, Sowahb, Fbxo6, Klf6, Klf11, Gss, Hic1, Hsph1,
Rrp9, Aloxe3, Gla, Dusp8, Gtf2ird1, Fam217a, Ccdc9b, Scn4a, Apoa4, Ddit3, Rnase10, Ccl4, Mospd4, Tmem151b, Ankrd35, Dnajb1, Cdkn1a, Sertad1, Lce1f, Tubb4b, Asns, Gpr3, Mthfd2, Frmd6, Gm10275,
Impact, Mideas, Prdm14, Gadd45a, Nell2, Atf4, Slc16a1, Apex1, Prkab2, Zfand2a, H3c8, Arl6ip5, Lag3, Map3k2, Eif4e, Elmo2, Bmal1, Gm11517, Ubc, Ctsl, Mthfr, Cenpu, Gzmm, Ctdp1, Rnf24,
Lce1d, Gtpbp2, Hspa1a, Dot1l, Tubb2a, Pim1, Arhgdia, Plk4, Rec8, Btg1, Ets2, Mdfi, H3f3b, Dppa5a, Egr1, Reep2, Necab2, Fam163a, Loricrin, Tg, Hmox1, Vmn2r3, Dnaja1, Kdelr2, Kdm6b

Down-regulated or lower (250):
Abat, Abca6, Abcd4, Acad12, Acadsb, Acot12, Actr6, Adap2, Adhfe1, Afmid, Agmo, Agxt2, Ahcy, Ahcyl, Ak3, Akr1c6, Akr1d1, Aldh1a1, Aldh3a2, Aldh6a1, Amy1, Ap3m1, Por, Arhgap29, Arhgef37,
Asah2, Asl, Aspa, Tat, Bche, Bpnt1, Ca1, Ca8, Casp7, Cbr4, Ccl9, Cep68, Ces1b, Ces1c, Chpt1, Ciart, Cipc, Cldn12, Copg2, Cpsf4l, Crebl2, Ctse, Cyp2a22, Cyp2a5, Cyp2b10,
Cyp2b13, Cyp2b9, Cyp2c37, Cyp2c38, Cyp2c39, Cyp2c50, Cyp2c54, Cyp2c68, Cyp2d34, Cyp2d37-ps, Cyp2e1, Cyp2g1, Cyp4f15, Cyp7a1, D3Ertd751e, Dbt, Ddo, Dhcr24, Dhrs1, Dhrs7, Dhrs7l, Dlg3, Dpyd, Echdc1, Erap1,
Erbb3, Erg28, Eri2, Etfrf1, Etnk2, F5, F830016B08Rik, F9, Fam234b, Fam47e, Fdft1, Fgf1, Fzd4, Ganc, Rgs16, Gfm1, Gfra1, Glul, Gm14403, Gm14421, Gm15746, Gm20523, Gm6882, Gm7463, Gm826,
Gm8941, Gm9978, Gstk1, Gstt3, Gulo, Hibadh, Hibch, Hnmt, Hpd, Hpgd, Hsd3b3, Ido2, Impa1, Inmt, Insr, Itch, Kat2b, Kcnk5, Kifc2, Kmo, L2hgdh, Lect2, Lrit1, Lrit2, Lrtm1,
Lypla1, Lysmd4, Madd, Mafb, Mafg, Maob, Map2k6, Marf1, Mast3, Mccc1, Mme, Mmut, Mospd2, Mpzl2, Mup-ps10, Mup10, Mup11, Mup13, Mup16, Mup17, Mup9, Mylk, Myo1b, Naaladl2, Ngef,
Nhlrc2, Nit2, Nlrp6, Hrg, Nrn1, Nxpe2, Oat, Ocln, Ogt, Otc, P2ry1, Pafah2, Pah, Paox, Papss2, Pcgf3, Pcmtd2, Pdha1, Pdk1, Pdpr, Per2, Per3, Pex7, Pfkfb1, Pgpep1,
Phkb, Pigg, Polr3gl, Pon1, Ppp1r3b, Prkag2, Prlr, Prr16, Ptprd, Pyroxd2, Rab11fip2, Rab43, Rap2a, Rcan2, Rdh16, Rdh9, Reps2, Rgn, Rhbdd2, Rmnd1, Rnf169, Rprd1a, Rtp3, Sbk1, Scnn1a,
Sepsecs, Serpina6, Sft2d2, Sfxn2, Slc10a5, Slc12a7, Slc16a10, Slc1a2, Slc25a13, Slc25a32, Slc29a1, Slc2a5, Slc45a3, Slc47a1, Slco1a4, Smarcd2, Sorbs3, Srd5a1, Suclg2, Sugct, Sulf2, Sult1b1, Sult1d1, Sult2a8, Thrb,
Thrsp, Tigit, Tk1, Tpmt, Trak1, Trim26, Tsc22d3, Ttpa, Ugt1a1, Uox, Upp2, Usf3, Usp2, Vgll4, Vldlr, Vnn3, Blm, Vps9d1, Wrn, Wwp1, Zdhhc9, Zfp276, Zfp780b, Zfp970, Zfyve21

Gene list: Lrh1-Driven Circuitry Cistromic Super-Enhancers GSE104302 1
Study: GSE104302
